# 2,2',4,4',5,5'-Hexachlorobiphenyl   (PCB-153) 37034 human GSE6878 sample 3349

Organism: Homo sapiens
Source: Enrichr library Drug Perturbations from GEO
Set type: genes differentially expressed after treatment with a drug or compound
Resource: http://www.ncbi.nlm.nih.gov/geo/

Up-regulated or higher (211):
SULT2A1, GPC3, FMO5, AKR1C2, RPL29, CLU, MT1G, LOC100505584, RPS4X, KLHDC2, HIGD1A, SERPINA3, HPN, SAT2, APOA1, SELENOP, IFITM3, CES1, APOC1, DHRS2, HLA-A, CPB2, ASGR1, A2M, SLC13A5,
FGL1, NEDD8, PSAP, CPVL, SERPIND1, RPS20, RPL23, CP, PDIA3, RPL5, PGC, RPL13AP6, RPL34, ORM1, RNASE4, SERPINF1, AHSG, MALAT1, RPS14P3, AFP, DPYSL2, RPS15A, RPS6, RPS5, CD63,
TTR, ISCU, SERPINA7, APOC3, PEG3, IFI30, ATP5F1A, SOAT2, DAD1, MT1H, GSTO1, ATP1B1, MT-ATP6, DHCR24, NR0B2, MT-ND2, LYZ, HSP90B1, F5, RPL35, ANXA4, HP, FN1, ASAH1, IGFBP1,
RPS29, RPS7, MAGED1, ANGPTL8, RNASEK, KLB, ITM2B, MT-ND4, FGA, RPS12, RPS18, C4BPB, RPL32, NEU1, RPS23, OAT, RPL27, ID2, PPIB, C3, FST, CD7, RPL39, GPX2, TNFRSF21,
RPS13, NFKBIA, LOC728825, ASS1, IFITM2, SERPINF2, RPN1, NACA4P, MSRB1, PLOD2, TPT1, RPL9, CIDEB, EEF1A1P9, KLF10, EPHX1, SERPINA5, SERPINA1, DIO1, SERPINC1, EEF1A1, IFNGR2, FABP1, RACK1, RPS19,
PDIA6, NPC2, SERPINA6, TM4SF5, CCN2, VAT1, DPP4, CPE, HPR, APOE, RPS16, MT2A, MT-ND3, SEPHS2, ACTG1, MT-CO3, AZGP1, FTL, CEBPA, GLUL, RPL23A, ACADSB, CERS2, TMEM123, GPX3,
APOM, AKR1C1, SLC25A5, TMEM181, MPC1, MT1X, CYP1A1, SPON2, TMT1A, AKR1C3, NEAT1, C5, SOX9, MGST2, ELP1, RPLP0, PRDX5, ORM2, EEF1B2, AGT, FTH1P5, PRKAR1A, MT-CO2, PEBP1, PHYH,
MT1HL1, RPS2, GABARAP, ITIH3, HSD17B11, APOA2, TXNIP, HSD17B2, TP53INP2, C4A, AMBP, CTSA, ANG, SLC30A1, NDRG1, MT1F, ALB, RGN, RPL31, MT1E, GABARAPL2, DCAF6, DLK1, RPL41, IDH1,
FGG, EEF2, RPS3A, GAPDH, RPL4, RPL18AP3, CTSB, RPL11, PTTG1IP, QPRT, C4BPA

Down-regulated or lower (389):
EIF4A3, PCNA, TXNDC5, FABP5, CFAP20, GTF3C6, PITPNB, HAUS4, NME4, SRSF2, HACD3, MRPL13, EMG1, CRELD2, NELFCD, ENOPH1, UTP4, CDCA3, PSMA6, CHCHD3, DNAJA3, ERRFI1, UCK2, PSMB5, ABCE1,
BOLA3, SERPINH1, ILF2, NBPF15, PUM1, EIF3I, PHYHIPL, PGAM1, DDX18, HNRNPC, GPT2, GAS5, NOB1, H3-3B, ALYREF, MRPL3, NAT10, GMPR2, DHX15, DNAJB11, RRS1, C19orf48P, CCNB1IP1, CLDN1, KARS1,
SLC7A11, DDX1, CDCA7, PTGES3, TMEM258, KPNB1, RANBP1, YTHDF1, TOMM5, EIF4H, IER3, HJURP, EPOP, MGST1, CKS2, UBP1, TCP1, NONO, CKS1B, MRPL37, SRSF1, DDX21, STOML2, SET, FOXQ1,
IPO5, MCM3, IFRD2, ENO1, HNRNPDL, AKIRIN1, MANF, PPA1, PTDSS1, SF3B5, TRMT5, VDAC2, THOC3, RACGAP1, NME1-NME2, CCT3, TUBA1B, CDC20, HSP90AB1, NOP10, ASNS, PA2G4, PRPF19, SRP9, PKM,
CDKN3, SUPT16H, ZWINT, SLC19A2, H2AZ1, SNRPA, PFN1, RAB8A, SEC61B, PSMA1, PKD1P1, SRM, MTIF2, GEMIN2, HDGF, NDUFV2, ERH, PCLAF, KPNA2, PRELID1, SLC35B1, SAT1, PNPT1, SNRPB, COCH,
NAE1, PPIL1, TMEM14B, YARS1, PNN, LBR, DNAJB9, PCK2, DDX47, SERBP1, ZFAND2A, ATF4, MCM7, AURKA, MIR1244-3, TOMM6, TUBG1, SURF4, NQO1, STARD7, RELN, SLC3A2, NUP35, SLC2A3, CTPS1,
TOP1, SRSF9, UHRF1, NDUFA12, CCT4, TUBA1C, GNL3, INTS13, RPA3, NOP56, DEK, ALDH2, RTRAF, SDF2L1, LIN28B, PUM2, NOL11, GOT1, XPOT, PCBP1, NARS1, SELENOS, TRIM28, PSMC1, CDK1,
LRIF1, TOX3, TXNDC12, BUB1B, GMDS, ARL6IP1, NUSAP1, PRNP, DDX39B, TOMM70, APEX1, ALDH1A1, PTMAP5, ANP32B, VCP, PPIL3, GMNN, LOC399491, ODC1, PRC1, NBPF14, YWHAE, GGCT, POM121C, PLK1,
LAPTM4B, CKAP5, BZW2, NOP58, MAPRE1, LOC100505937, RPF2, NAA50, HNRNPR, OAZ1, CENPW, MIS12, MCM2, SEC23B, PAICS, EBPL, RNPS1, DKC1, SACK1D, HMGN2, SAE1, PAK1IP1, SNRPG, RBBP8, AARS1,
NHP2, HMGB2, HERPUD1, NDUFAB1, CCT5, CDC123, XRCC5, PDCD10, DARS1, MLH1, SNHG1, EXOSC8, EIF5, ANP32E, FKBP1A, HNRNPA3, NPM1, MRFAP1, SRSF3, PEG10, HHEX, CNOT1, CCNB1, HMGN1, RRM2,
SNRNP25, BCAT1, CBX1, HNRNPAB, GINS1, TOP2A, HSPE1, ERP29, RAN, PARK7, TRIB3, SRP68, SLC1A5, NME1, NDC1, KIF5B, ACSL3, IER2, VEGFA, PRMT5, MRPL14, SLC2A14, RSL24D1, TUBB, FBL,
PPP1CC, YWHAQ, RPIA, ROCK2, CCT2, EIF6, PSMD14, CDKN1B, POLE3, YBX1, RPL36A, WBP11, RAD51AP1, SNRPD3, WDR12, IARS1, LINC00621, AKR1B10, PRPF8, ROBO1, DDIT3, ATIC, SSB, PSMG1, SLC38A2,
PRMT1, NDUFS5, ARF4, NOLC1, PNRC1, TUFM, NDUFAF3, RABGGTB, PNO1, SNHG8, KRT18, PYCR1, CYC1, TYMS, NFIL3, HMMR, CSE1L, GARS1, PPM1G, POLR2G, BZW1, RCN1, GPX1, USP1, RPLP0P6,
PLAC8, RRM1, DHX33, CCNA2, MELK, PHB2, SRPK1, CEBPB, CDC6, IPO4, C1QBP, UBE2C, NBPF11, SELENOK, JTB, TRMT11, COX8A, ASGR2, SNRPC, RUMY4, MYC, AHSA1, PHGDH, HSP90AA1, LGR5,
TRA2B, ZFAS1, ABHD14A, GCSHP5, SLBP, PSMG2, TUBB4B, MARS1, MTHFD2, HNRNPF, NUS1, NBPF9, SINHCAF, UBE2T, GORASP2, PTTG1, UQCRFS1, CENPA, CDR2, DDIT4, RAB5IF, RPL22L1, NOTUM, SNRPF, UNG,
EIF4EBP1, SLIRP, CDK4, PNRC2, EIF2S2, TPX2, PSAT1, CCT7, MTHFD1, MAD2L1, PFN2, AIMP2, PTMA, TUBB3

Study: GSE6878
